Set: nabumetone-6327
Species: Homo sapiens
Database: Harmonizome dataset CMAP Signatures of Differentially Expressed Genes for Small Molecules
Set type: small molecule perturbation
Association: gene-small molecule associations by differential expression of gene following small molecule perturbation
Measurement: gene expression by microarray

Increased expression (99):
- ACADSB (acyl-CoA dehydrogenase short/branched chain)
- ACAN (aggrecan)
- AFF2 (ALF transcription elongation factor 2)
- ANXA10 (annexin A10)
- AP1S1 (adaptor related protein complex 1 subunit sigma 1)
- APBB2 (amyloid beta precursor protein binding family B member 2)
- APOBEC3G (apolipoprotein B mRNA editing enzyme catalytic subunit 3G)
- ARHGAP1 (Rho GTPase activating protein 1)
- ARHGAP35 (Rho GTPase activating protein 35)
- ASCL3 (achaete-scute family bHLH transcription factor 3)
- BTBD8 (BTB domain containing 8)
- BTRC (beta-transducin repeat containing E3 ubiquitin protein ligase)
- CA5BP1 (carbonic anhydrase 5B pseudogene 1)
- CACNA1D (calcium voltage-gated channel subunit alpha1 D)
- CACNG4 (calcium voltage-gated channel auxiliary subunit gamma 4)
- CBLIF (cobalamin binding intrinsic factor)
- CD93 (CD93 molecule)
- CDC14A (cell division cycle 14A)
- CDC42BPA (CDC42 binding protein kinase alpha)
- CFHR2 (complement factor H related 2)
- CFLAR (CASP8 and FADD like apoptosis regulator)
- CHRNB2 (cholinergic receptor nicotinic beta 2 subunit)
- CLTB (clathrin light chain B)
- CTSS (cathepsin S)
- DHRS9 (dehydrogenase/reductase 9)
- DMAC2 (distal membrane arm assembly component 2)
- DNAJC16 (DnaJ heat shock protein family (Hsp40) member C16)
- E2F4 (E2F transcription factor 4)
- EFNA3 (ephrin A3)
- ELSPBP1 (epididymal sperm binding protein 1)
- ENO3 (enolase 3)
- ERAP1 (endoplasmic reticulum aminopeptidase 1)
- ESR1 (estrogen receptor 1)
- ETV1 (ETS variant transcription factor 1)
- F7 (coagulation factor VII)
- FAM76A (family with sequence similarity 76 member A)
- FCER1G (Fc epsilon receptor Ig)
- FEZ1 (fasciculation and elongation protein zeta 1)
- FOXO1 (forkhead box O1)
- FUT6 (fucosyltransferase 6)
- FZR1 (fizzy and cell division cycle 20 related 1)
- GALNT3 (polypeptide N-acetylgalactosaminyltransferase 3)
- GGT1 (gamma-glutamyltransferase 1)
- GJB4 (gap junction protein beta 4)
- GPC1 (glypican 1)
- GPR3 (G protein-coupled receptor 3)
- GSK3A (glycogen synthase kinase 3 alpha)
- H3C6 (H3 clustered histone 6)
- IKBKE (inhibitor of nuclear factor kappa B kinase subunit epsilon)
- IL11 (interleukin 11)
- IL16 (interleukin 16)
- IL33R (interleukin 33 receptor)
- INO80B (INO80 complex subunit B)
- LAMP1 (lysosome associated membrane protein 1)
- LDB1 (LIM domain binding 1)
- LMOD1 (leiomodin 1)
- MAP7 (microtubule associated protein 7)
- MAPK7 (mitogen-activated protein kinase 7)
- MCTP2 (multiple C2 and transmembrane domain containing 2)
- MRC2 (mannose receptor C-type 2)
- MTMR8 (myotubularin related protein 8)
- MTUS1 (microtubule associated scaffold protein 1)
- MYO15A (myosin XVA)
- NPPA (natriuretic peptide A)
- NR4A1 (nuclear receptor subfamily 4 group A member 1)
- NUMA1 (nuclear mitotic apparatus protein 1)
- PAFAH2 (platelet activating factor acetylhydrolase 2)
- PBXIP1 (PBX homeobox interacting protein 1)
- PCDH1 (protocadherin 1)
- PDE10A (phosphodiesterase 10A)
- PECAM1 (platelet and endothelial cell adhesion molecule 1)
- PLA2G3 (phospholipase A2 group III)
- PLXNC1 (plexin C1)
- PMFBP1 (polyamine modulated factor 1 binding protein 1)
- PPP4R4 (protein phosphatase 4 regulatory subunit 4)
- PRTN3 (proteinase 3)
- RAB36 (RAB36, member RAS oncogene family)
- RAD54L2 (RAD54 like 2)
- REEP1 (receptor accessory protein 1)
- REST (RE1 silencing transcription factor)
- RIN3 (Ras and Rab interactor 3)
- SAFB2 (scaffold attachment factor B2)
- SCARA3 (scavenger receptor class A member 3)
- SCARB1 (scavenger receptor class B member 1)
- SCN1B (sodium voltage-gated channel beta subunit 1)
- SIRT6 (sirtuin 6)
- SOX12 (SRY-box transcription factor 12)
- SSX1 (SSX family member 1)
- ST3GAL6 (ST3 beta-galactoside alpha-2,3-sialyltransferase 6)
- ST6GAL1 (ST6 beta-galactoside alpha-2,6-sialyltransferase 1)
- SULT1B1 (sulfotransferase family 1B member 1)
- TESPA1 (thymocyte expressed, positive selection associated 1)
- URB1 (URB1 ribosome biogenesis factor)
- VPS50 (VPS50 subunit of EARP/GARPII complex)
- VWA1 (von Willebrand factor A domain containing 1)
- XIAP (X-linked inhibitor of apoptosis)
- ZKSCAN1 (zinc finger with KRAB and SCAN domains 1)
- ZNF236 (zinc finger protein 236)
- ZNF428 (zinc finger protein 428)

Decreased expression (100):
MPDU1, THUMPD2, H2BC10, FABP4, CINP, ALG9, MRM1, CLIP4, KIAA0894, BBS7, CHCHD3, IMPACT, NPM3, PECR, NHLRC2, SUGCT, ZDHHC13, ADGRG2, TUBA3D, RPE, CIRSR, CASP3, PC, MPV17, USP5,
ADGRF1, RPL23AP32, NEDD4, MOCS2, TMEM254, AGPS, UEVLD, UIMC1, IFT81, HIVEP3, SLC17A5, MBTPS2, ISOC1, PIGH, PTDSS2, PRR3, MPI, FUZ, INF2, NR1H3, TMEM230, JUNB, RIC8A, ZNF324, SGPP1,
STEEP1, CTNNBL1, SLC12A6, GID4, BATF3, HOXA4, BCCIP, NID2, NFS1, LPAR6, POMT2, CILK1, LIMS2, GIT1, SLC35G2, SLC46A3, CCDC25, ZNF253, MICALL2, NRBP1, CBR4, EXOC5, GTF2I, TCTN1, WNT7A,
LSR, ZNF816, CEP85, HS1BP3, KIF18A, BAK1, HP1BP3, CCN1, SLC41A3, FBXL7, FZD3, TIPARP, DDIT3, GNA13, ATXN2, MCTP1, BIK, FAH, SNAPC2, CDKN2AIP, FCGRT, BRIP1, JHY, NDRG4, OSGEPL1
